Gene list: Citalopram (hydrobromide)_J82
Species: Homo sapiens
Database: Harmonizome dataset Tahoe Therapeutics Tahoe 100M Perturbation Atlas
Description: Citalopram (hydrobromide) perturbation in J82 cell line (Tahoe Therapeutics)
Set type: drug perturbation
Association: gene-drug perturbation associations by differential expression of gene following drug perturbation
Measurement: gene expression by RNA-seq

Increased expression (100):
FN1 AKAP12 FTH1 SOD2 SERPINE1 CCBE1 CUL4B PALM2AKAP2 NAV2 TNFAIP3 ANXA1 HIPK2 KLF9 LOX TANC2 NUP58 NCOA3 ZMYND8 TBC1D8 IGF2BP2 HIF1A ABLIM3 ZFP36L1 MT1X ASAP1
PTPRM PTX3 ABTB2 GBE1 RACK1 CCNL1 RUNX2 FKBP5 EPS8 STARD13 FNDC3B PAG1 SF3B1 MMAB ERO1A ADAMTS9 ADM UBQLN1 SAA2 ERRFI1 TRAM2 TMTC1 ITGA5 PTPRG HLA-C
NEBL ANKRD1 STXBP5 IRS2 ARRDC3 GALNT18 STC2 OLR1 ATP6AP2 EIF4G1 MYO1B TMED2 GLIS3 KLF6 DUSP12 PER1 ESYT2 LPP PLEC RLIM SDK1 NRCAM GNL3 IL1R1 ANGPTL4
CEP250 MYLIP SAA2-SAA4 AHR FAM13A YEATS2 CRYBG3 MYH9 AFF1 JPH2 DIAPH2 MTHFD1L USP37 PHF21A AGTPBP1 MYOF ACSL3 TBC1D5 ELOVL5 RNF144B NFATC2 TNS3 FOXN3 PTPRJ PCBP3

Decreased expression (100):
GAPDH, HLA-B, FTL, ENO1, HSPA5, HSP90B1, UBC, CD44, PLOD2, EXT1, TMSB10, PTMA, DLG1, VIM, LOC112694756, AHNAK, MARCKS, RPLP2, HSP90AB1, DEK, PKM, HSP90AA1, RPS6, TRIO, SMURF2,
NALF1, P4HB, HLA-A, CALR, RPS27A, PHLDB2, ASPH, GOLGA4, KRT8, EIF4A1, SQSTM1, IFI6, PDIA3, ERBIN, NUCKS1, RPS8, DIAPH3, MT2A, ABCA1, SET, ARL6IP1, ACTG1, STAU1, RPL23, S100A6,
SMC4, TXNRD1, NPM1, LDHA, CANX, NAP1L1, MAP1B, POTEF, CTNNA1, PCBP2, TOP2A, UBA6, HMGB2, MYL6, ATP13A3, NPPB, S100A10, TPT1, AXL, DCBLD2, RPL19, PDIA4, JUN, CALU, RPLP1,
HMGB1, RPL12, PFN1, NEK7, ANKRD12, RPL35, SEC61A1, RPL37, TPM1, TUBA1B, TUBB4B, ANXA2, RPS13, RPL28, GNAS, RTN4, UBE2V1, ANP32B, COL5A1, COPB1, UGCG, UACA, PGK1, POMP, IER3
